# CPC013 VCAP 24H-s1362-10.0

Organism: Homo sapiens
Source: Enrichr library LINCS L1000 Chem Pert
Set type: genes differentially expressed after treatment with a drug or compound
Resource: https://clue.io/

Up-regulated or higher (90):
- ATP9B (ATPase phospholipid transporting 9B)
- CCR3 (C-C motif chemokine receptor 3)
- BTK (Bruton tyrosine kinase)
- GPER1 (G protein-coupled estrogen receptor 1)
- ATP8A1 (ATPase phospholipid transporting 8A1)
- OXCT1 (3-oxoacid CoA-transferase 1)
- ARHGAP25 (Rho GTPase activating protein 25)
- PHGDH (phosphoglycerate dehydrogenase)
- CDC45 (cell division cycle 45)
- STAT5B (signal transducer and activator of transcription 5B)
- FEV (FEV transcription factor, ETS family member)
- BTC (betacellulin)
- C2orf72 (chromosome 2 open reading frame 72)
- CD84 (CD84 molecule)
- APOE (apolipoprotein E)
- LAGE3 (L antigen family member 3)
- FPR3 (formyl peptide receptor 3)
- CCL18 (C-C motif chemokine ligand 18)
- SYNGR3 (synaptogyrin 3)
- CHKB (choline kinase beta)
- PLS1 (plastin 1)
- EGOT (eosinophil granule ontogeny transcript)
- ZNF586 (zinc finger protein 586)
- HESX1 (HESX homeobox 1)
- SCP2 (sterol carrier protein 2)
- DAXX (death domain associated protein)
- FERMT2 (FERM domain containing kindlin 2)
- PSME2 (proteasome activator subunit 2)
- RPN1 (ribophorin I)
- ADGRB3 (adhesion G protein-coupled receptor B3)
- AP3S2 (adaptor related protein complex 3 subunit sigma 2)
- CYP2A7 (cytochrome P450 family 2 subfamily A member 7)
- LYRM1 (LYR motif containing 1)
- SKIC2 (SKI2 subunit of superkiller complex)
- GATA3 (GATA binding protein 3)
- BCLAF1 (BCL2 associated transcription factor 1)
- TFDP1 (transcription factor Dp-1)
- NCK2 (NCK adaptor protein 2)
- TIMM17B (translocase of inner mitochondrial membrane 17B)
- TMEM258 (transmembrane protein 258)
- CLPP (caseinolytic mitochondrial matrix peptidase proteolytic subunit)
- CACTIN (cactin, spliceosome C complex subunit)
- ATG12 (autophagy related 12)
- IQGAP1 (IQ motif containing GTPase activating protein 1)
- BET1 (Bet1 golgi vesicular membrane trafficking protein)
- CENPN (centromere protein N)
- CHIC2 (cysteine rich hydrophobic domain 2)
- AKT1 (AKT serine/threonine kinase 1)
- AP4E1 (adaptor related protein complex 4 subunit epsilon 1)
- OXA1L (OXA1L mitochondrial inner membrane insertase)
- CD86 (CD86 molecule)
- IKBKB (inhibitor of nuclear factor kappa B kinase subunit beta)
- TP53 (tumor protein p53)
- UBE2J1 (ubiquitin conjugating enzyme E2 J1)
- CASP9 (caspase 9)
- DBP (D-box binding PAR bZIP transcription factor)
- BLOC1S1 (biogenesis of lysosomal organelles complex 1 subunit 1)
- BRD4 (bromodomain containing 4)
- ASB1 (ankyrin repeat and SOCS box containing 1)
- GAR1 (GAR1 ribonucleoprotein)
- ELMO1 (engulfment and cell motility 1)
- DENR (density regulated re-initiation and release factor)
- CRYZ (crystallin zeta)
- CSNK1G1 (casein kinase 1 gamma 1)
- GYS1 (glycogen synthase 1)
- CDKN2D (cyclin dependent kinase inhibitor 2D)
- SMARCA4 (SWI/SNF related BAF chromatin remodeling complex subunit ATPase 4)
- CROCC (ciliary rootlet coiled-coil, rootletin)
- GYG2 (glycogenin 2)
- CALM1 (calmodulin 1)
- CRLF2 (cytokine receptor like factor 2)
- MTMR7 (myotubularin related protein 7)
- ADAMTS2 (ADAM metallopeptidase with thrombospondin type 1 motif 2)
- CGREF1 (cell growth regulator with EF-hand domain 1)
- ABI2 (abl interactor 2)
- ACTL8 (actin like 8)
- EPB41L2 (erythrocyte membrane protein band 4.1 like 2)
- KYAT3 (kynurenine aminotransferase 3)
- ESRRA (estrogen related receptor alpha)
- BLNK (B cell linker)
- GNAQ (G protein subunit alpha q)
- C2 (complement C2)
- EIF1AX (eukaryotic translation initiation factor 1A X-linked)
- HNRNPH2 (heterogeneous nuclear ribonucleoprotein H2)
- FCER1G (Fc epsilon receptor Ig)
- PIGB (phosphatidylinositol glycan anchor biosynthesis class B)
- BABAM2 (BRISC and BRCA1 A complex member 2)
- CXCR1 (C-X-C motif chemokine receptor 1)
- CDK1 (cyclin dependent kinase 1)
- GABRR2 (gamma-aminobutyric acid type A receptor subunit rho2)

Down-regulated or lower (81):
- ACLY (ATP citrate lyase)
- ADARB1 (adenosine deaminase RNA specific B1)
- ADGRE3 (adhesion G protein-coupled receptor E3)
- ADIPOR2 (adiponectin receptor 2)
- ALDH3A2 (aldehyde dehydrogenase 3 family member A2)
- ANK2 (ankyrin 2)
- ARHGEF18 (Rho/Rac guanine nucleotide exchange factor 18)
- ATF1 (activating transcription factor 1)
- ATP8B2 (ATPase phospholipid transporting 8B2)
- B4GALT7 (beta-1,4-galactosyltransferase 7)
- BCAR3 (BCAR3 adaptor protein, NSP family member)
- BNIP3 (BCL2 interacting protein 3)
- CAPG (capping actin protein, gelsolin like)
- CAPZA2 (capping actin protein of muscle Z-line subunit alpha 2)
- CASP1 (caspase 1)
- CAT (catalase)
- CCT8 (chaperonin containing TCP1 subunit 8)
- CDT1 (chromatin licensing and DNA replication factor 1)
- CNOT4 (CCR4-NOT transcription complex subunit 4)
- COL4A3 (collagen type IV alpha 3 chain)
- COX7A2 (cytochrome c oxidase subunit 7A2)
- COX7B (cytochrome c oxidase subunit 7B)
- CUL9 (cullin 9)
- DCAF11 (DDB1 and CUL4 associated factor 11)
- EDA (ectodysplasin A)
- ELOVL6 (ELOVL fatty acid elongase 6)
- ENDOU (endonuclease, poly(U) specific)
- EZH2 (enhancer of zeste 2 polycomb repressive complex 2 subunit)
- GGA2 (golgi associated, gamma adaptin ear containing, ARF binding protein 2)
- H2BC8 (H2B clustered histone 8)
- HAVCR1 (hepatitis A virus cellular receptor 1)
- HNRNPH3 (heterogeneous nuclear ribonucleoprotein H3)
- HSPA1L (heat shock protein family A (Hsp70) member 1 like)
- HSPG2 (heparan sulfate proteoglycan 2)
- HTR3A (5-hydroxytryptamine receptor 3A)
- HTR5A (5-hydroxytryptamine receptor 5A)
- IBTK (inhibitor of Bruton tyrosine kinase)
- ID3 (inhibitor of DNA binding 3)
- IER3IP1 (immediate early response 3 interacting protein 1)
- IFNAR1 (interferon alpha and beta receptor subunit 1)
- IL22RA1 (interleukin 22 receptor subunit alpha 1)
- IMPDH1 (inosine monophosphate dehydrogenase 1)
- INPP5D (inositol polyphosphate-5-phosphatase D)
- IQCH (IQ motif containing H)
- KDM4A (lysine demethylase 4A)
- KIAA0509
- LAMA4 (laminin subunit alpha 4)
- LOXL3 (lysyl oxidase like 3)
- LPCAT4 (lysophosphatidylcholine acyltransferase 4)
- LRP10 (LDL receptor related protein 10)
- MPP3 (MAGUK p55 scaffold protein 3)
- NFATC4 (nuclear factor of activated T cells 4)
- NPAS2 (neuronal PAS domain protein 2)
- NPM1 (nucleophosmin 1)
- NR2E3 (nuclear receptor subfamily 2 group E member 3)
- NR4A3 (nuclear receptor subfamily 4 group A member 3)
- NRP1 (neuropilin 1)
- OGT (O-linked N-acetylglucosamine (GlcNAc) transferase)
- PATJ (PATJ crumbs cell polarity complex component)
- PPAN (peter pan homolog)
- PPIA (peptidylprolyl isomerase A)
- PPIC (peptidylprolyl isomerase C)
- PPP4C (protein phosphatase 4 catalytic subunit)
- PRDM5 (PR/SET domain 5)
- PREPL (prolyl endopeptidase like)
- PRKCI (protein kinase C iota)
- PTPRC (protein tyrosine phosphatase receptor type C)
- PYY (peptide YY)
- RAB3GAP2 (RAB3 GTPase activating non-catalytic protein subunit 2)
- RBM34 (RNA binding motif protein 34)
- RBMS1 (RNA binding motif single stranded interacting protein 1)
- TAF1D (TATA-box binding protein associated factor, RNA polymerase I subunit D)
- TBX10 (T-box transcription factor 10)
- TCFL5 (transcription factor like 5)
- TCOF1 (treacle ribosome biogenesis factor 1)
- TPSB2 (tryptase beta 2)
- VEGFA (vascular endothelial growth factor A)
- WFDC8 (WAP four-disulfide core domain 8)
- YIPF1 (Yip1 domain family member 1)
- ZNF395 (zinc finger protein 395)
- ZWILCH (zwilch kinetochore protein)
